Gene set: CPC006 HT115 6H-inhibitor bec hydrochloride-80.0
Species: Homo sapiens
Database: Enrichr library LINCS L1000 Chem Pert
Set type: genes differentially expressed after treatment with a drug or compound
Resource: https://clue.io/

Up-regulated or higher (50):
DHX29, AHR, ECEL1, CHKA, DLEC1, ARRB2, CCL18, CAST, DPM3, EDEM2, GAA, GNAT1, DR1, NAXD, CCR9, CACNA1I, URI1, P2RY14, DNAAF2, ALDH7A1, AGRN, ATP5MG, IER3, HADHB, OR10J1,
BHLHE40, CALM1, GREM2, C6orf62, ARID5B, GRIN2A, BAX, LOX, DHRS9, AURKA, GATA3, LOC440792, HRC, CDK10, CDC14B, TAF1A, BATF, RC3H2, IFNA2, CA12, MIR9-1HG, CEP57, PHKB, DSG2, CIB2

Down-regulated or lower (100):
CNOT8, IFI44L, ALDH3B1, IDUA, NALF2, TP53BP1, GOSR2, ATF7IP, OAZ2, BRCA2, OR1D2, EID1, PPIA, BCKDHB, PLEKHH3, BTN3A1, XK, ANK2, DNAH3, ARHGAP35, B9D2, LIMCH1, DCSTAMP, LSR, KERA,
TAPBPL, ENOPH1, ITGB6, CCDC91, KCNK15, PDK3, DNMT1, GRIN1, GJD2, CLEC16A, MARS1, PLPBP, PRAF2, DAPK3, DAPK2, DHX9, DDX27, UTP25, OLFML2B, MGRN1, BRD3OS, MIIP, TRPM3, ABCC6, CFB,
ACADL, IFT81, SYNRG, ARID1A, HROB, DOCK6, ASB1, ALDH9A1, BCLAF1, ADCY9, ALDOA, ANKRD2, ALDH18A1, PHC1, KCNH6, HHLA1, CXCL9, PPFIBP2, LRFN4, GFI1B, ANK1, HNRNPA3, PRUNE1, CNOT3, SPICE1,
NASP, CHEK1, AZGP1, KRT32, PIK3R3, RPL4, FAH, RAB2A, IL27RA, DKFZP434A062, LAX1, DDX31, CD163, SIGLEC8, GREM1, TADA3, IL17RC, ARHGDIB, CD24, LOXL2, IGHM, LONP2, GPATCH3, CHD5, CLEC1B
